Organism: Homo sapiens
Source: Enrichr library L1000 Kinase and GPCR Perturbations
Set type: genes differentially expressed after knockdown, knockout, mutation or overexpression of the named gene
Resource: https://clue.io/

Up-regulated or higher (300):
AAMP, ABCB8, ABCC5, ABI3BP, ABLIM1, ACAP1, ACOX3, ADAM3A, ADAM8, ADCY3, ADRB1, AHSA1, AKAP13, AKAP4, ALLC, ANGPTL7, AP1AR, AP4E1, ARHGAP19, ATF6, ATXN7L1, AVP, AVPR2, B9D1, BEST1,
BPNT2, BZW2, C1orf54, C5, C6orf120, CACNA1F, CAND1, CASP3, CBX8, CCDC82, CCL20, CCL22, CCNI, CD164, CDADC1, CDKAL1, CDON, CDX2, CEBPZ, CHKA, CHMP1B, CLDN14, CLN6, CNDP2, COL6A2,
COMMD10, CPLX2, CPT2, CRISP1, CRYZ, CSTPP1, CTNNA1, CXCR3, CYLD, DCC, DCHS2, DDX42, DLG1, DYRK1B, EIF2AK3, EIF4G1, ELL2, ENTPD2, EPCIP, FAHD2A, FAM168B, FARS2, FASN, FASTKD4, FBXL4,
FBXL8, FBXO22, FCER2, FCGR3B, FEZF2, FKBP14, FKBP6, FN3KRP, FNDC8, FOXC2, FOXD3, FRAT2, FRMD1, FRYL, FXR1, GABRA2, GAPDHS, GEMIN2, GFRA2, GPR135, GRK4, GUCA1B, H1-6, H4C13, H4C7,
HBS1L, HCN4, HCRT, HCRTR1, HDGFL3, HECA, HERC1, HHLA2, HOOK2, HSD17B8, HSPA9, HSPBP1, ICAM1, ICAM3, IER3IP1, IFNA6, IGH, IL10, ILF3, ISOC2, ITSN1, JTB, KCNJ12, KCTD20, KIAA1549L,
KIR2DL2, KIRREL1, KRT19P2, KSR1, LAMA1, LAMP2, LARP7, LCMT2, LINC00260, LINC00342, LINC01711, LOC100128640, LOC100130354, LOC100131298, LOC100506571, LOX, LYPLA2P1, LYST, MACIR, MACROD1, MAGEB4, MAP3K11, MAP3K12, MAP4, MBNL2,
MBP, MED13L, METTL1, METTL16, METTL5, MFN1, MGAT5, MKRN3, MLNR, MRPL17, MRPL58, MRPS11, MRS2, MSH6, MUC7, MYCT1, MYO7B, NACA2, NAPG, NASP, NAXD, NBR1, NBR2, NDN, NDUFAF7,
NOL7, NOP16, NPAP1, NPBWR2, NPVF, NR2F6, NUDCD3, NXF2, OPRM1, OR2C1, OR2F2, OR7A17, PAN2, PDE1A, PDE3A, PDE6G, PHF14, PIGB, PIN1P1, PIP4K2A, PITPNM3, PIWIL2, PLCB1, PLEKHA4, PMS2P4,
POU2F3, PPAN, PPFIA1, PPIA, PPIAL4A, PPP1R13L, PRM2, PRPF38B, PSD4, PTMS, PTTG2, PYGO1, R3HCC1L, RAB1A, RAD21L1, RASSF8, RBFOX1, RCAN3, REG3A, RET, RFC1, RHEB, RNF126P1, RPL37, RPL39,
RPS3A, SCGB1D1, SEPTIN6, SFI1, SH3BP2, SHANK2, SIGLEC7, SIPA1, SIRT7, SLC16A10, SLC19A3, SLC2A10, SLC2A4, SLC33A1, SLC49A3, SLC7A4, SLCO5A1, SMAD4, SMARCD1, SMG5, SMOX, SNAPC5, SND1, SNRPE, SOCS7,
SOS2, SOX15, SPATA6, SPTBN5, SPTSSA, STAMBPL1, STX16, SUCLG2, SULT1B1, SYMPK, TAF6, THRAP3, TIPARP, TK2, TLE6, TMA16, TMPRSS4, TPRA1, TRMT11, TRMT5, TSN, TSPAN8, TTLL5, TULP2, TULP4,
U2AF2, UBA52, UBE2NL, UFSP2, USP34, VPS13A, VPS53, ZBTB25, ZBTB7B, ZCCHC14, ZDHHC18, ZFP36L1, ZFPL1, ZNF200, ZNF236, ZNF267, ZNF287, ZNF324B, ZNF391, ZNF550, ZNF551, ZNF780B, ZNF81, ZNF835, ZNRD2

Down-regulated or lower (300):
ACTR10, ACVR1B, ADAM19, ADCY10, ADCY6, ADGRE3, AGRN, AHCYL1, AKR1C4, ALG12, AMIGO2, AMPD3, ANKRD34C, AOC3, APBB2, ARHGEF16, ASIC4, ATF7IP2, ATOSB, ATP6AP2, ATP6V0A1, ATXN3L, AZGP1P1, BTBD7, C8G,
CABP5, CACNA1S, CACNG5, CASP6, CBLN1, CCDC186, CCNB1, CCND3, CCRL2, CD24, CDC37, CDH12, CDH8, CDK5R1, CEMIP2, CEP97, CER1, CHD9, CHRM2, CHRNA2, CLSTN1, CNGA1, CNGB3, COL6A1, COLEC10,
CRNKL1, CRX, CRY2, CRYBB2P1, CSNK1G1, CTAGE1, CTNND2, CTSD, CYLC1, CYP2C19, CYP2E1, CYP2U1, CYP4F11, CYSLTR1, CYSLTR2, DAAM2, DCAF11, DCLK2, DDX4, DES, DGCR5, DMC1, DNAAF1, DNAH2, DNAI1,
DNAJB12, DNAJC6, DOC2B, DRD3, DUSP13B, EDA2R, EDN1, EHD3, EPN3, F2, FABP2, FAM186A, FAT1, FBXO28, FCGR1A, FCN2, FDX1, FGF13, FILIP1L, FRAS1, FXN, GABRG2, GADD45A, GARNL3, GATAD1,
GDNF, GFOD2, GLRA1, GNAS, GP6, GPALPP1, GPR65, GRIK4, GRIP1, GRM6, GRTP1, GSN-AS1, GSTCD, HCFC1R1, HGF, HMGB3P1, HOXC13, HPGD, HRH4, HTATSF1, HTR1E, HUNK, IL26, IL5, IMPG1,
INHBC, IRGC, IRGQ, IRS2, ITPKC, JAK3, KANK1, KANK3, KCNA5, KCND3, KCNIP2, KCNQ1DN, KIAA0509, KIF23, KIR3DL1, KRT24, KRT3, KRT37, KRTAP5-9, LGALS13, LILRB1, LIMS2, LINC00312, LOC145678, LOC282997,
LOC440792, LOC51145, LPAL2, LRFN4, LRRC14, LRRC40, MAGEC3, MAP3K9, MAP7, MATN3, MED20, METTL25B, METTL8, MFSD11, MGAT3, MINPP1, MISP, MKKS, MSH4, MSX2, MYH13, MYL11, MYL2, MYL3, MYO1A,
NABP1, NDRG4, NEFL, NOL6, NOP14-AS1, NR2F1, NRAP, NSUN7, NTF3, NVL, OLFML2A, ONECUT1, OPRL1, OR10C1, OR10H3, OR1A1, OR2B2, OR5I1, PAX7, PBOV1, PCBP2, PDE6H, PDGFRB, PHC1, PIK3CB,
PIP5K1B, PKD1L1-AS1, POU3F3, POU4F2, POU6F1, POU6F2, PPP1R10, PPP1R3A, PPP4R4, PRKN, PRMT8, PRPH2, PSG1, PSMD12, PSMD2, PSME4, PTBP2, PWP1, PYGB, RAB11FIP3, RAB3B, RAB3GAP2, RAI2, RAN, RASL11B,
RBMY2FP, RENBP, RFPL3, RNF5, RRAD, SBF1, SCGB2A1, SCN10A, SCN1B, SCN4A, SEC24C, SERPINB10, SETD4, SGCA, SIRT1, SKP2, SLC39A2, SLC7A10, SMG7-AS1, SNAI1, SNX10, SPRED2, SPTA1, SRD5A1, SRPK3,
SRSF4, SSTR5, ST3GAL6, STIM1, SUPT4H1, SUZ12, SYNE3, TAAR5, TAS2R7, TCF25, TCP11L1, TERF2IP, TGFB1, THRA, TMEM238L, TMEM39B, TMPRSS2, TNFRSF8, TRIP11, TRO, TRPC7, TSBP1, TTC22, TTTY2, TUBB6,
TUBBP5, UBE2A, UBQLN3, UCP1, UNC93A, USP49, VCL, VENTXP1, VEZT, VPS26C, VPS50, WDR59, WNK1, YBX3, ZBTB18, ZNF132, ZNF239, ZNF358, ZNF362, ZNF407, ZNF440, ZNF668, ZNF749, ZNF79, ZSWIM8

Gene set: MAST4 knockdown 96h HA1E
